GNMT
Homo sapiens, Harmonizome dataset LINCS L1000 CMAP CRISPR Knockout Consensus Signatures

glycine N-methyltransferase. The protein encoded by this gene is an enzyme that catalyzes the conversion of S-adenosyl-L-methionine (along with glycine) to S-adenosyl-L-homocysteine and sarcosine. The encoded protein is found in the cytoplasm and acts as a homotetramer. Defects in this gene are a cause of GNMT deficiency (hypermethioninemia). [provided by RefSeq, Oct 2008] (NCBI Entrez Gene Database, 27232)

Link: https://ncbi.nlm.nih.gov/gene/27232
Set type: gene perturbation
Association: gene-gene associations by differential expression of gene A following perturbation of gene B
Measurement: gene expression by L1000 assay

Increased expression (250):
IFI6 MT1E IFI27 EIF5A IFIT1 MX1 RSAD2 MT1X HERC5 IER5 DHRS2 MT1M MT1F OXA1L ISG15 MT1H OAS2 MT1G IFI44L OAS1 AREG MT1HL1 IFIT3 HERC6 ADIRF
CXCL12 RIGI TNFRSF10B ASS1 CLU MT2A PDGFRL CRABP1 OAS3 ATF3 HMGCS1 PROM1 REG1A ISG20 MX2 TRIM22 IFIT2 IFI44 JAM2 SERPINB2 OASL KLF4 TSPYL5 PARP12 CDKN1A
BLTP2 CYRIA FKBP11 CXCL2 LPIN1 XAF1 MMP3 TFF1 REG3A IFIH1 PTGER4 SGCE EIF5 AKAP12 DHDDS WASHC4 HSPA1A F2RL1 IRS2 PLA2G2A IRF9 SLC12A2 SLC2A10 UBE2L6 GNG11
AOX1 CAB39 TENT5A SLC16A1 MUC2 SMAD3 PLK2 FAM30A ARHGEF40 TRIP6 SPATS2L SLC39A14 S100A10 IFIT5 PEG3 GAS1 ABCA8 GATA6 PDZD2 XPO7 SP110 SLC30A1 MRPS30 CHRDL1 AFF1
IRF7 SCG5 TRIM36 DDX60 PANX1 SLC38A1 IKZF1 NPTX2 CDV3 SGCB CHAC1 THBS1 SAMHD1 THBS4 GPX1 ICAM2 TTC39A UPP1 MIR22HG MBNL2 SPTBN1 CMAHP IFI35 CELF2 ATP1A2
ACAA2 DACT1 LMO2 HMOX1 DSE PPIF MS4A12 H2BC5 PSAP MAPKAPK5 REG1B CNTN1 NUCLEOLIN TMBIM1 MCL1 CCNB1 CEBPG SUPV3L1 FADS3 FBXL12 IGFBP6 SMURF2 EIF1AY KLF6 ETS2
QKI KDSR S100A14 CTNNAL1 SLC35A3 CEACAM7 SLC35D1 ZG16 TXNIP ARHGAP32 PABPC4 SAMD9 LAT2 RCAN1 GREM1 ARMCX1 SPINK2 SLC3A2 DPYSL2 AKR1B1 TIMM22 ZEB2 IRS1 SRPX PDK4
MDK AQP8 CA4 SLC43A3 TSPAN8 TRIB3 GIMAP6 SPINK4 ZFPM2 SFRP4 MYB BST2 PMAIP1 OGN ARHGEF2 TICAM1 TPM2 STAT6 TDRD7 SH3BP4 RNASE1 SLC26A3 SLC35G2 SLC16A2 CD163
ACOT9 GRK5 EFNA1 ECM2 CCND2 COL14A1 KLF2 TIPARP TRIP12 AOC1 MAN1C1 GADD45A TNNT1 MN1 ACVR2A SPATA2L CLDN5 CRABP2 ATF4 MGLL PPP2CB EEF1D SLC1A1 NUDT9 TAB2
LGALS1 EDN3 LGALS4 PRRC2C MDFIC GPA33 CLCA1 IL32 PLSCR1 PARM1 G3BP1 ADH1B ECHDC3 TPBG ELMO1 RAPGEF2 BASP1 PRSS3 TMEM176B C7 TPCN1 GPR137B SDCBP SLC7A5 GAS6

Decreased expression (250):
TACSTD2, LTF, SLPI, CLC, KRT17, GRIA2, SCNN1A, NUSAP1, AUTS2, AQP3, TIMP3, MS4A3, AKR1C3, SCGB2A1, CHI3L1, SIRT3, S100A8, LEF1, CST7, MMP7, SRGN, TMEM45A, CDC42, CYP4F3, DIPK1A,
QPCT, PRAME, PRG2, XIC, MMP9, MANSC1, DEFA4, PSMD10, RGCC, NFATC3, TTC3, KAZN, S100A2, CMTM6, CNPY3, CEACAM8, COL4A5, ELANE, CLCA2, MPZL2, WNT5A, FCER1A, UPK1B, LYZ, ESR1,
PIGB, CAMP, CSTA, LUM, BPI, TBX2, BTBD3, OSBPL10, ENO2, DLEU1, GCLC, SLC3A1, ACTN1, MECOM, PTGS2, TBC1D9, GSTA1, BPHL, ACSM3, ASF1A, CXCL9, COPS7A, ITGAE, FGFR3, BCHE,
KRT5, CLEC5A, ARG1, PLEKHA5, A2M, GJA1, SDHAF3, SNX7, CHD9, S100A12, CPA3, BGN, FARP1, SAXO6, SELENOP, MTCL1, ALOX5, LIMCH1, PLBD1, CXCL14, LPP, GLO1, COL6A2, KRT15, DCK,
HMGN4, ABCG1, CHKB, PCNA, COL6A1, TSPAN12, ATP11B, CETN2, RCN2, ALDH5A1, IGFBP2, COL18A1, EGLN3, MARCKSL1, MEA1, TCN1, LGALS2, KRT16, HACD1, PLEK, PRTN3, TIA1, PTCH1, LIMA1, NNMT,
NTS, TGM2, CRISP3, C1RL, PAPSS1, SFTPA2, MAP2K6, SPRR1B, SORBS2, AKR1C2, PRR7, RNASE3, MREG, FOLR1, CLEC11A, APMAP, SCGB1A1, KRT6A, IGLL1, SCGB1D2, CELSR1, FAM162A, ICMT, BBOX1, PRUNE2,
GATA2, ID4, SLC47A1, ACOT13, PKM, CD2, MMP12, SEC14L1, AKR1C1, BCAS3, CDK14, CBR4, CP, VBP1, CCNA2, NELL2, SUB1, COXFA4L2, TPM4, DENND1B, HLA-DQB2, MPC2, MSX1, PJA2, CD9,
DDX10, ELF3, TDP2, ANP32A, FOXC1, KIF20A, GRB14, PYGL, BIRC5, PITX1, APOBEC3G, NQO2, LRBA, RNASE2, SYNGR2, PIK3CB, HPGD, PERP, TALDO1, SOSTDC1, ACTN4, PLCB1, COL6A3, RTN1, NUCKS1,
EPX, CKAP2, PAM, COMMD8, LYPD1, TXNDC9, C4BPA, AGPAT1, MMP8, SHROOM2, PHB2, HP, KRT1, CENPE, MEIS2, CKAP4, ARFGAP3, SEPTIN9, SERPINB3, OGFOD3, IGFBP4, ACAP2, LORICRIN, PLAT, SREBF1,
GET1, CFI, HAL, COG2, NVL, FASN, KRT23, RBBP8, FXYD2, CYB5A, CAND1, IDO1, ROGDI, KLHDC3, TCF4, H2AZ2, PGLYRP1, SORD, CX3CL1, ERC1, CAPN3, DCUN1D4, ARMCX6, AFP, HSDL2
